Set: CPC014 HCC515 6H-s1018-10.0
Species: Homo sapiens
Database: Enrichr library LINCS L1000 Chem Pert
Set type: genes differentially expressed after treatment with a drug or compound
Resource: https://clue.io/

Up-regulated or higher (42):
- ACTB (actin beta)
- ADCYAP1 (adenylate cyclase activating polypeptide 1)
- AKR1C1 (aldo-keto reductase family 1 member C1)
- AMDHD2 (amidohydrolase domain containing 2)
- ARHGAP28 (Rho GTPase activating protein 28)
- ARHGEF6 (Rac/Cdc42 guanine nucleotide exchange factor 6)
- ATG9A (autophagy related 9A)
- ATP6V0A1 (ATPase H+ transporting V0 subunit a1)
- BCL6 (BCL6 transcription repressor)
- BMP3 (bone morphogenetic protein 3)
- C8A (complement C8 alpha chain)
- CA12 (carbonic anhydrase 12)
- CASP6 (caspase 6)
- CHRDL1 (chordin like 1)
- CLOCK (clock circadian regulator)
- DAG1 (dystroglycan 1)
- DOCK9 (dedicator of cytokinesis 9)
- FMO2 (flavin containing dimethylaniline monoxygenase 2)
- GLYR1 (glyoxylate reductase 1 homolog)
- GNB5 (G protein subunit beta 5)
- GNG5 (G protein subunit gamma 5)
- GOLGA2 (golgin A2)
- GPRASP3 (G protein-coupled receptor associated sorting protein family member 3)
- HMGA2 (high mobility group AT-hook 2)
- HTR2C (5-hydroxytryptamine receptor 2C)
- HTR3A (5-hydroxytryptamine receptor 3A)
- KIF17 (kinesin family member 17)
- LIMCH1 (LIM and calponin homology domains 1)
- LOC220594
- NPAS2 (neuronal PAS domain protein 2)
- NRF1 (nuclear respiratory factor 1)
- NRTN (neurturin)
- PROM1 (prominin 1)
- QKI (QKI, KH domain containing RNA binding)
- RNPS1 (RNA binding protein with serine rich domain 1)
- SOX4 (SRY-box transcription factor 4)
- TAF6 (TATA-box binding protein associated factor 6)
- TIMELESS (timeless circadian regulator)
- TM9SF3 (transmembrane 9 superfamily member 3)
- TRIM13 (tripartite motif containing 13)
- UCP3 (uncoupling protein 3)
- XK (X-linked Kx blood group antigen, Kell and VPS13A binding protein)

Down-regulated or lower (40):
SSTR3, AHNAK, ALPK3, PPAN, DCAF6, WIPF2, ELK4, RPL18, PLXNA1, KXD1, QTGAL, SIKE1, SLC22A1, ADD3, SH3BP5, RNASEH2A, CMPK1, CETN3, HADH, GFPT1, CPNE3, DVL2, DSP, EPS8L2, ATXN7L1,
PEA15, RFPL2, SPPL2B, HSPH1, SLC3A2, CD7, RFC2, DICER1, CHD3, CEP135, CTSD, GATA1, MELK, BGN, TFDP1
